Organism: Homo sapiens
Source: Enrichr library HDSigDB Human 2021
Set type: gene signatures collected for Huntington's disease research
Resource: https://www.hdinhd.org/

Genes (675):
AASDHPPT, ABCB1, ABCB4, ABHD1, ABHD14B, ABHD6, ABHD8, ABI1, ACAD9, ACAP3, ACO1, ACOT9, ACSL3, ADRA1B, ADRA2A, AGFG1, AGO1, AKAP6, AKAP8, AKR1B10, AKR1B15, AKR1E2, ALDH1A1, ALDH4A1, ALG3,
ALPL, ALYREF, AMD1, AMPH, AMY1A, AMY1B, AMY1C, AMY2A, AMY2B, ANKHD1, ANKHD1-EIF4EBP3, ANTKMT, ANXA11, ANXA3, ANXA6, AP4S1, APBA3, APC2, APLP1, APOC3, APOL1, APOL2, APOL3, APOL4, ARF3,
ARHGDIB, ARID1A, ARID5A, ARL6IP1, ARPC4, ASAP1, ASPSCR1, ATAD2B, ATF5, ATP1A1, ATP1B2, ATP2B2, ATP5F1B, ATP5F1E, ATP5F1EP2, ATP6V0D1, B2M, B3GAT1, B3GNT2, BAALC, BAHD1, BATF2, BAZ2A, BBLN, BBS1,
BCAN, BCL7A, BCO2, BEX1, BEX2, BFAR, BIN1, BIRC2, BIRC5, BLOC1S2, BMS1, BRD4, BRICD5, BTD, BTG3, BUD23, CADM4, CAMK2N2, CAMKMT, CANX, CAPRIN1, CARHSP1, CBX6, CC2D2A, CCK,
CCNE1, CD164L2, CD2AP, CD300LG, CD34, CD38, CD44, CD80, CD82, CDC42, CDCA7, CDIPT, CDKN1B, CDKN2C, CDO1, CEACAM1, CEACAM5, CEACAM6, CEACAM7, CETN3, CFAP126, CFH, CGREF1, CHCHD5, CHD2,
CHL1, CHST3, CHST7, CHST8, CIDEB, CLCN6, CLIP3, CLPB, CLPTM1, CMTM7, CNIH2, CNOT12, CNPY3, COA6, COBLL1, COL9A2, COLQ, COMMD1, COPZ2, COQ4, COQ8B, COX6B2, CP, CPEB3, CPXM1,
CRIM1, CRLF2, CRMP1, CS, CTNNA2, CTSA, CTSB, CTTNBP2NL, CTXN1, CWC15, CWC22, CYBRD1, CYFIP2, CYP2J2, DAB1, DAD1, DAP3, DBI, DCAF13, DCAKD, DCLRE1C, DCUN1D4, DDC, DDR1, DDRGK1,
DDX55, DECR1, DGKA, DHRSX, DHX15, DIAPH2, DKK3, DLG1, DLG4, DNAI2, DNAJC14, DNASE1L2, DNASE2, DPF1, DPY19L3, DRC1, DRC4, DTX3, DYNLL2, DYNLT3, ECI2, ECSCR, EEF1A1, EEF1A1P5, EFEMP1,
EIF4G1, ELF1, ELF5, ELP4, EMID1, ENTR1, EP400, EPHX1, EPRS1, ERBB2, ERLIN2, ESR2, ETNK2, EVA1C, EVL, EXOC3L4, EXTL2, EXTL3, FAM171A1, FAM216A, FAM24A, FAM24B, FBXL18, FBXW8, FCHO1,
FES, FGD4, FGFRL1, FHDC1, FKBP7, FKBP8, FLYWCH2, FMC1, FMC1-LUC7L2, FMNL3, FMR1, FNDC5, FOXN3, FOXO6, FOXP1, FPGT, FSD1, FTSJ1, FUZ, FZR1, G6PC3, GABBR1, GALNT4, GAS5, GBP1,
GBP2, GBP3, GBP4, GBP7, GCA, GCLM, GDAP1L1, GEMIN4, GFAP, GFRA1, GFRA2, GNG3, GNL3, GNPNAT1, GON4L, GOPC, GORASP1, GPT, GPX8, GRAMD1A, GRIN3A, GSTM4, GSTO2, GSTZ1, GTF2A2,
GTF2F1, GTPBP4, GULP1, H3C13, H3C14, H3C15, HADHA, HBA1, HBA2, HBS1L, HEBP1, HEPH, HFE, HIGD2A, HIGD2B, HNRNPA2B1, HPX, HR, HS3ST3A1, HS3ST3B1, HSD17B10, HSPB6, HSPBP1, HUNK, ICOSLG,
IFIH1, IFT122, IGSF21, IGSF3, IKZF5, IL27, IL6R, IMPG1, INAFM1, IPO13, IQSEC2, IRGM, ITFG2, ITPR1, ITPR3, ITSN2, JAK2, KCTD11, KDM4A, KDM5A, KLF6, KLF7, KLHL18, KPNA4, KTN1,
LAMTOR1, LCAT, LIMS2, LIN52, LIX1, LMAN2L, LMO1, LRIG2, LRP11, LRP4, LRRC24, LRRC57, LTBR, LYPLA1, LYRM4, MACF1, MAEA, MAGI1, MAOB, MAP3K1, MAP3K2, MAP3K5, MAPK1IP1L, MAPK8IP2, MAPT,
MARCKSL1, MBD6, MBOAT2, MCCC2, MCEE, MCM9, MEAK7, MED23, MEG3, MGAT5B, MGRN1, MIA, MICAL2, MIMS2, MLYCD, MNDA, MNS1, MOCOS, MORN2, MRPL32, MRPL35, MRPS14, MRPS35, MRS2, MT-ATP8,
MT-ND2, MT3, MTA2, MTERF3, MTERF4, MYDGF, MYO1C, NAA38, NAE1, NAT10, NAT8, NAT8B, NCOA6, NDN, NDUFA3, NDUFAF1, NDUFV2, NECAP1, NFS1, NKD2, NKTR, NME5, NNAT, NOL12, NOXO1,
NPTXR, NR1D2, NR2C2AP, NRG1, NRP1, NSMCE2, OAS2, ORAI1, OSCAR, OTUD4, OVOL2, PACRG, PAPOLA, PARP10, PARP14, PARP4, PCDHB5, PDE12, PDE4DIP, PDS5A, PEX14, PFDN1, PHF11, PHF14, PIK3C2A,
PISD, PKP3, PLA2G4A, PLCD3, PLCH1, PLEKHO1, PLS3, PMAIP1, PNPLA2, POC1B-GALNT4, POGLUT2, POLR1D, POLR1E, POLR2G, POMT2, PPCS, PPFIA3, PPHLN1, PPIL1, PPM1K, PPP1R12A, PPP1R14C, PPP2R5D, PPP3CB, PQBP1,
PRICKLE1, PRL, PRSS56, PSG1, PSG3, PSG4, PSG6, PSG7, PSG8, PSG9, PSMA4, PSMA6, PSMB10, PSMB3, PSMB9, PSME2, PTGES2, PTPRD, PTPRF, PYHIN1, RAB11A, RAB11FIP5, RAC3, RAP1B, RAP1BL,
RAPGEF5, RASL10B, RASSF1, RASSF2, RBM12B, RBM15B, RBP1, RCC2, REC8, RGCC, RHEB, RHOU, RHPN1, RIC8A, RIN2, RIOK1, RMDN1, RMI1, RND2, RNF215, RNFT2, RORA, RPE65, RPL17, RPL5,
RPRD1A, RPS2, RPS6, RPS6KB1, RRM2, RRP9, RTN1, RUFY2, RUNDC3A, RYBP, S100A10, S100A16, SAMD10, SAMD14, SATB1, SCARB1, SCG2, SCG5, SCN5A, SCRG1, SCRN1, SDC3, SDF2L1, SEC24B, SEC61A1,
SEC61A2, SELENOP, SELENOW, SEMA5B, SEMA7A, SERBP1, SERF1A, SERF1B, SERINC3, SERPINB6, SERPINE2, SERTAD2, SESN1, SETBP1, SFPQ, SFRP4, SGSM2, SHISAL1, SIPA1, SIPA1L1, SLC12A9, SLC14A1, SLC22A10, SLC22A25, SLC22A9,
SLC25A1, SLC25A25, SLC25A44, SLC25A46, SLC2A6, SLC30A6, SLC35A2, SLC35G2, SLC43A2, SLC67A1, SLC6A8, SLCO1C1, SMARCA1, SMARCC1, SMIM31, SMPD3, SND1, SNRPC, SPACA6, SPC25, SPCS3, SPRED1, SPRED2, SPRY1, SPTAN1,
SREBF2, SRP19, ST3GAL6, ST8SIA1, ST8SIA4, STMN3, SWT1, TAB2, TAF1D, TAFA5, TAOK3, TARS2, TBC1D12, TBC1D2, TBCCD1, TBCEL, TBKBP1, TBX2, TCEAL3, TCEAL5, TCEAL9, TECR, TET2, THRA, THSD7A,
TIMELESS, TIMM8B, TIPARP, TLE3, TLK1, TLR3, TM7SF2, TM9SF4, TMCO6, TMED5, TMEM106C, TMEM107, TMEM121, TMEM17, TMEM198, TMEM218, TMEM9, TMPRSS11B, TMTC2, TNFAIP1, TNS2, TOR2A, TOX3, TPBG, TPR,
TPSAB1, TPSB2, TRAPPC8, TRIM39, TRRAP, TSG101, TTBK1, TTC23, TTC5, TUT4, TXLNB, UBE2B, UBE2K, UBN2, UGDH, UHRF1, VANGL2, VTN, WAC, WASF1, WDR24, WDR37, XPO1, XXYLT1, YJEFN3,
YY1, YY1AP1, ZBTB18, ZBTB38, ZC3H7A, ZC3H8, ZCRB1, ZFP36L1, ZFPM1, ZKSCAN2, ZNF136, ZNF281, ZNF333, ZNF385A, ZNF423, ZNF488, ZNF580, ZNF638, ZNF653, ZNF670, ZNF764, ZNHIT3, ZRSR2, ZRSR2P1, ZSWIM9

Gene set: Genes Changed In Aged Vs Young Astrocytes PMID23954174
Study: PMID:23954174
